Set: 18β-Glycyrrhetinic acid_COLO 205
Species: Homo sapiens
Database: Harmonizome dataset Tahoe Therapeutics Tahoe 100M Perturbation Atlas
Description: 18β-Glycyrrhetinic acid perturbation in COLO 205 cell line (Tahoe Therapeutics)
Set type: drug perturbation
Association: gene-drug perturbation associations by differential expression of gene following drug perturbation
Measurement: gene expression by RNA-seq

Increased expression (100):
B2M LCN2 MACC1 AREG LMO7 MYO1E TPT1 MX2 FTL STS TJP1 CLDN4 TMC5 EFNB2 AKAP13 STAT1 DNAJC15 PTBP3 C6orf132 IFI6 IFI27 ANXA2 KLF6 TACSTD2 SOX9
TNFRSF21 ERBIN FMN1 CYP3A5 KLF5 RPL23 RAPGEF2 LIMA1 DIAPH1 EIF1 RPS6 BCL2L1 RNF213 IRS2 IGF1R RPL9 FZR1 EPSTI1 PLSCR1 BLZF1 MX1 IFITM3 TMSB10 CTNNB1 EGR1
YWHAZ ZC3H13 CSTB EXT1 NFKBIZ RPS3 ITGA6 S100P B4GALT5 RPS19 TMEM62 UQCRB OCLN NCEH1 LOC102724023 RIGI OAS3 SIPA1L2 IER2 XDH CPEB4 STK24 POMP PGK1 TPI1
MGAT5 EIF2AK2 RPL12 ZNF292 CYSTM1 ATP11A RALGAPA2 FOS TRIB1 EPS8 INPP4B SH3RF1 RND3 ARHGAP5 TMEM51 RPLP0 TOP1 RPL18 RPS14 SPATA13 MCU VPS37B ETV6 NSMCE2 COX5A

Decreased expression (100):
HSP90B1 HSPA5 N4BP2L2 CANX DNAJC3 MBNL2 PTMA GFPT1 PDIA3 FNIP1 HCN1 RHOBTB3 ANKHD1 P4HB BTBD9 INTS6 AHI1 POLR2A ERRFI1 PKM SREBF2 COG6 LRCH1 FNDC3A LYZ
ABHD2 RBM39 GOLGB1 APP RPL34 WDR45B NT5C3A AGR2 PARP4 ZKSCAN1 HM13 CALR SCD KDM3A PIBF1 ATXN1 FRMD5 ZCCHC7 PABPC1 SEC31A DDX17 SETD5 KPNB1 MORF4L2 GBE1
CHST11 PATJ COPA ANKRD10 ACBD3 HDLBP SAMD4A AFF1 SEC24D BPTF ZFAND3 RABGEF1 MYO10 SSH2 STAU1 MEIS2 SRP54 ACSL4 TXNIP PCCA UBR2 IRF1 MUC20 RAPGEF1 WASF2
RLF FAF1 SBF2 ERO1B VOPP1 TOP2A TMEM263 SUCLA2 TSC22D2 ESYT2 SORBS1 ZFC3H1 RAB1A ZNF148 R3HDM2 USP34 SLMAP FDPS SQSTM1 MSI2 HELZ TAS2R14 PACSIN2 DHRS3 ACTG1
